LJP007 A375 24H-NVP-TAE226-3.33
Homo sapiens, Enrichr library LINCS L1000 Chem Pert

Set type: genes differentially expressed after treatment with a drug or compound
Resource: https://clue.io/

Up-regulated or higher (154):
ABAT, ACTA2, ADD3, AHNAK2, ALDH3A2, ALDOA, ANXA4, AREG, ASS1, ATP9A, BABAM2, BBLN, BEX1, BEX3, BEX4, BTG2, C14orf132, CAMK2N1, CAPN3, CCND2, CCNG1, CD55, CDIPT, CDKN1A, CEMIP,
CES1, CES2, COL4A5, CXCL13, CXCL14, CYFIP2, DAAM2, DDB2, DDR2, DECR1, DHRS1, DMAC2L, DNPH1, DSC3, DSP, DUSP10, DUSP6, DYNLT3, EFNA1, ERBB3, ETFB, FAM8A1, FDXR, FOXO1, FOXO4,
GAA, GAB2, GABARAP, GADD45A, GAS1, GAS6, GBP2, GDF15, GOLGA8A, GOLGA8B, GPATCH8, GPX2, GREM1, GSN, GSTA4, H2AC6, H2BC12, HACD1, HEPH, HLA-DMA, HLA-DPA1, HLA-E, IDS, IFITM1, JUP,
KRT14, KRT17, LCN2, LETMD1, LGALS3BP, MAGEA3, MAGED1, MDM2, MMP2, MSRB2, MVP, MX2, MXI1, MXRA5, NIPSNAP1, NPDC1, NUPR1, OLFM4, OPHN1, ORAI3, PERP, PGGHG, PHKA1, PIGP, PLSCR3,
PNRC1, POLD4, PRAF2, PRAME, PRNP, PSME1, PTGS1, PYGL, RAB11FIP2, RAB40B, RALGDS, RHOV, RPS27L, SCAND1, SCD5, SELENOP, SEMA3B, SERPINB3, SERPINB4, SESN1, SLC67A1, SNHG32, SPATA20, SPRY1, STK38L,
SULT1A1, SVIL, SYNE3, TCEAL4, TCN1, TFAP2A, THBS2, TIPARP, TNFRSF10B, TNS1, TP53, TPD52L1, TPP1, TRIM22, TSPO, TST, TTC3, TUBA1A, USP22, VCAN, WDR13, WDR45, WDTC1, WIPI1, XIST,
XPC, YBX3, YPEL5, ZMAT3

Down-regulated or lower (136):
UBE2C, PEA15, KRT7, NDC1, ENO1, APOBEC3B, NR2F6, OIP5, NR2F2, NCAPD3, DNAJC9, H2BC8, GTSE1, PARP2, HSPA8, KIF18B, CCNA2, KMO, PRMT1, TRIP13, BIRC5, TWF1, LMNB2, SERPINA1, CDC42,
DLGAP5, GADD45B, AURKB, LOC100505650, LMNB1, SUV39H1, MAD2L1, NUP62, RALA, MCUR1, CHAF1A, RBMS1, MYBL2, ZWINT, TPM4, MCM10, HJURP, RRM2, RPS4Y1, CENPU, LTF, CALR, CDK1, TCTN1, PLK1,
FEN1, GINS2, MT1M, ATAD2, FOXM1, ZMYM2, ICAM2, UBE2S, SPIB, HSPH1, PBK, ECT2, SHCBP1, EXO1, TMX1, PODXL, SYNCRIP, DCK, CXCL5, PCK1, VDAC1, PSMD11, KIF20A, TMPO, H2AZ1,
TGFBR2, SLC29A1, NEK2, RFC3, POLE2, TACC3, YWHAE, SPC25, MCM4, CDC25A, SLC39A8, PRC1, MARCKS, MLLT11, MEX3D, CCNF, CEP55, MTMR2, ZNF22, TBL1XR1, TNFSF10, GRWD1, FXYD6, TTK, RPS6KA1,
ACAT2, RACGAP1, USP1, AGPAT5, MCM3, STMN1, CHEK1, GCLM, KIF14, ID3, PLAU, DONSON, FHL1, EZR, GJA1, COL4A2, CDC20, CDC6, NR1H2, KPNA2, VTCN1, TOP2A, BUB1, YKT6, CNOT7,
MELK, NCAPG, DTL, CTSZ, FIRRM, NOL3, PPP2CB, EZH2, SPARCL1, CKS1B, EPHA3
